Organism: Homo sapiens
Source: Enrichr library LINCS L1000 Chem Pert
Set type: genes differentially expressed after treatment with a drug or compound
Resource: https://clue.io/

Up-regulated or higher (32):
ADH5, ALDH9A1, ALDOA, ASGR2, ATP8B2, BHLHE40, C2CD5, CASP1, CASP10, CDH3, CLEC1B, CLEC4A, DECR2, DEFB1, DNTTIP2, EID1, EIF4B, IGHM, KCNK5, KNG1, LMX1B, MCM3, NOTCH1, NR3C1, NTRK2,
OASL, OXCT1, PHC1, SNCA, STX1A, TFDP1, WASF3

Down-regulated or lower (34):
ACSBG1, ADM, AKT1, ANXA11, APBB2, ARID5B, ATP5F1D, BZW1, CDKN2D, CHD8, CHI3L1, CYP2A7, DHRS9, DNAAF2, DRAM1, DRD1, DSCC1, DYRK1B, EIF1, EIF3M, EIF4E2, ETF1, HOMER2, HSPH1, IFNA2,
IGHM, MELK, MTERF3, NFE2L2, P4HTM, RXYLT1, SH3BP5, TRIM2, ZNF586

Gene list: CPC013 PC3 6H-hy-10992-10.0
